# colchicine-630

Organism: Homo sapiens
Source: Harmonizome dataset CMAP Signatures of Differentially Expressed Genes for Small Molecules
Set type: small molecule perturbation
Association: gene-small molecule associations by differential expression of gene following small molecule perturbation
Measurement: gene expression by microarray

Increased expression (98):
A4GNT, AHNAK, ARPC4, ATF3, B4GALT1, BMP7, C1orf174, C6orf47, CALR, CBX6, CCN1, CCN2, CDC42SE1, CENPO, CNP, COX5B, CTTN, CXCL1, CXCL8, DKK1, DLX2, DNAJC11, DNAJC4, ECI1, EEF1D,
EIF2AK3, EIF5A, EMP1, FBXL12, FEZ2, FKSG49, FOLR1, FOSL1, GEM, GPR19, HBEGF, HMG20B, IGHA1, ISCA1, JMJD4, JUN, JUND, LILRB3, LIMA1, LMTK1, LOC390998, MCAM, MEF2D, MRPL52, MUC3A,
MYL10, NEBL, NR4A2, NSUN5P1, P2RX7, PARVA, PDP1, PLEKHO1, PPP1CB, PPP2R3A, PPP6R3, PSMB4, PXDC1, RAB3GAP2, RAB3IL1, RBM19, RHOB, RND3, RPAIN, RPL14, RPL27A, RPL37A, RPL38, RPLP2, RPS11,
SAMD4A, SAT1, SCML2, SETD1B, SLC12A4, SLC35D2, SORBS3, SOX15, SPN, STX12, TBX6, TCTN2, TMCO6, TMEM161A, TMT1A, TNFRSF12A, TPPP, TXN, UBQLN4, UBXN6, USP15, VPS52, ZNF592

Decreased expression (98):
- HYOU1 (hypoxia up-regulated 1)
- XPOT (exportin for tRNA)
- ARRB1 (arrestin beta 1)
- HP1BP3 (heterochromatin protein 1 binding protein 3)
- GET1 (guided entry of tail-anchored proteins factor 1)
- GPATCH3 (G-patch domain containing 3)
- GTPBP6 (GTP binding protein 6)
- EXOSC9 (exosome component 9)
- TNRC6B (trinucleotide repeat containing adaptor 6B)
- PTCD2 (pentatricopeptide repeat domain 2)
- TMEM51 (transmembrane protein 51)
- TUBB (tubulin beta class I)
- LINC00339 (long independently transcribed non-coding RNA 339)
- EPHA4 (EPH receptor A4)
- ACIN1 (apoptotic chromatin condensation inducer 1)
- KIR2DS1 (killer cell immunoglobulin like receptor, two Ig domains and short cytoplasmic tail 1)
- ERCC5 (ERCC excision repair 5, endonuclease)
- HAS2 (hyaluronan synthase 2)
- TRAPPC12 (trafficking protein particle complex subunit 12)
- DOK5 (docking protein 5)
- EIF2B3 (eukaryotic translation initiation factor 2B subunit gamma)
- ZNF358 (zinc finger protein 358)
- IFI30 (IFI30 lysosomal thiol reductase)
- TUBA1A (tubulin alpha 1a)
- VEGFB (vascular endothelial growth factor B)
- MRM1 (mitochondrial rRNA methyltransferase 1)
- CRBN (cereblon)
- NSMAF (neutral sphingomyelinase activation associated factor)
- TBP (TATA-box binding protein)
- PCTP (phosphatidylcholine transfer protein)
- NUP93 (nucleoporin 93)
- RNF122 (ring finger protein 122)
- PGAP6 (post-GPI attachment to proteins 6)
- AHNAK2 (AHNAK nucleoprotein 2)
- PGAP4 (post-GPI attachment to proteins GalNAc transferase 4)
- CPSF7 (cleavage and polyadenylation specific factor 7)
- S1PR4 (sphingosine-1-phosphate receptor 4)
- LPCAT1 (lysophosphatidylcholine acyltransferase 1)
- PPRC1 (PPARG related coactivator 1)
- PCBP4 (poly(rC) binding protein 4)
- RASSF2 (Ras association domain family member 2)
- MINDY1 (MINDY lysine 48 deubiquitinase 1)
- LIG1 (DNA ligase 1)
- TOR3A (torsin family 3 member A)
- DKFZP586I1420 (uncharacterized protein DKFZp586I1420)
- ENTR1 (endosome associated trafficking regulator 1)
- TPST2 (tyrosylprotein sulfotransferase 2)
- TROAP (trophinin associated protein)
- TTI1 (TELO2 interacting protein 1)
- ASB9 (ankyrin repeat and SOCS box containing 9)
- SMPDL3A (sphingomyelin phosphodiesterase acid like 3A)
- FBXO31 (F-box protein 31)
- TMEM164 (transmembrane protein 164)
- TINF2 (TERF1 interacting nuclear factor 2)
- RNF111 (ring finger protein 111)
- SURF2 (surfeit 2)
- UGGT1 (UDP-glucose glycoprotein glucosyltransferase 1)
- MT1HL1 (metallothionein 1H like 1)
- BHLHE40 (basic helix-loop-helix family member e40)
- CLDN17 (claudin 17)
- MRTFB (myocardin related transcription factor B)
- TRIP4 (thyroid hormone receptor interactor 4)
- TUBB2A (tubulin beta 2A class IIa)
- ACTL6A (actin like 6A)
- NOP14 (NOP14 nucleolar protein)
- TUBB3 (tubulin beta 3 class III)
- BAHCC1 (BAH domain and coiled-coil containing 1)
- UPF3B (UPF3B regulator of nonsense mediated mRNA decay)
- ARRB2 (arrestin beta 2)
- HSPBP1 (HSPA (Hsp70) binding protein 1)
- LHFPL6 (LHFPL tetraspan subfamily member 6)
- FTO (FTO alpha-ketoglutarate dependent dioxygenase)
- DCTN4 (dynactin subunit 4)
- TRIM16 (tripartite motif containing 16)
- CHCHD7 (coiled-coil-helix-coiled-coil-helix domain containing 7)
- MON1B (MON1 vesicular trafficking associated B)
- BMI1 (BMI1 proto-oncogene, polycomb ring finger)
- QDPR (quinoid dihydropteridine reductase)
- MRFAP1L1 (Morf4 family associated protein 1 like 1)
- SNAI2 (snail family transcriptional repressor 2)
- P2RX5 (purinergic receptor P2X 5)
- SLC1A5 (solute carrier family 1 member 5)
- KPNA4 (karyopherin subunit alpha 4)
- MYLIP (myosin regulatory light chain interacting protein)
- TUBB6 (tubulin beta 6 class V)
- KIAA0319L (KIAA0319 like)
- MCM2 (minichromosome maintenance complex component 2)
- TUBB4B (tubulin beta 4B class IVb)
- TWNK (twinkle mtDNA helicase)
- AKIP1 (A-kinase interacting protein 1)
- NUDT1 (nudix hydrolase 1)
- MUL1 (mitochondrial E3 ubiquitin protein ligase 1)
- TBCC (tubulin folding cofactor C)
- CENPB (centromere protein B)
- ASH1L (ASH1 like histone lysine methyltransferase)
- FKBPL (FKBP prolyl isomerase like)
- TNS3 (tensin 3)
- ALX1 (ALX homeobox 1)
